# BRD-K20043699

Organism: Homo sapiens
Source: Harmonizome dataset LINCS L1000 CMAP Chemical Perturbation Consensus Signatures
Set type: small molecule perturbation
Association: gene-small molecule associations by differential expression of gene following small molecule perturbation
Measurement: gene expression by L1000 assay

Increased expression (254):
FEZ1, CDH5, ASCC3, MBD1, IFI27, EMCN, MFNG, UFM1, RNF4, OAS2, MPDZ, CALCRL, STK10, CLEC1A, ARHGEF5, GFRA3, IFI44, MYO16, ETNK2, ABCB4, ARHGEF15, ASPA, SHMT1, PDZD2, STXBP1,
MMP10, GRM4, PFKFB1, SOX5, VWF, CRABP2, CSH1, CFI, RNF39, ZNF550, CIDEA, ACVRL1, PTPRZ1, DISC1, DCHS1, MAP4K1, ANKRD40, RCBTB1, SCN10A, LZTS1, SLC24A2, SORBS1, ABCD1, CADM3, SOX10,
PCDHGA3, PRRG3, GJA5, MCAM, SAMHD1, RHOBTB3, PIEZO2, GCM1, ITPRID2, PDZK1, SOHLH2, IFI6, TRAF4, HOXA5, DKK4, SDHA, RASIP1, KCTD12, KCNMB4, PDPN, SPON2, QKI, TFAP2A, KANK3, PRPH,
HBBP1, SOX18, CDSN, LMO2, SERINC3, ABO, CDK17, HLA-G, TEAD3, SOX21, CCDC102B, THRB, MGAT5, RAMP2, MBNL2, MIA, AGBL5, IL33R, AURKB, FBLN5, ADAMTS8, KDR, PCDHGC3, SUPT20H, CEP112,
TUBG1, PECR, ACSM1, SNRK, F2R, DAG1, DDX60, FOXD3, TNFRSF10B, PDE6G, TYRP1, HLA-F, FAM222B, IFI44L, ARHGEF11, NOS2, ABCA12, HTR3A, NDUFS6, INO80D, GPER1, ARR3, TIE1, TSSK2, PIP4K2A,
CNNM4, NDUFA8, SLC30A1, SDHAP1, ISOC1, ZNF428, RCVRN, CSHL1, GPR173, ABCD3, CBX2, CKAP2, MDFIC, NEUROG2, GPR15, ST8SIA2, TMEM74B, FKTN, HAAO, SLC67A2, GPC4, SDC3, DNASE1L2, ZNF711, GH1,
PRDM12, ST8SIA5, OVOL1, CYP1A1, SEMA3G, MATN1, ABHD3, CHRM4, ROBO4, ALDH3B2, S1PR5, PIGZ, MMP17, ECH1, OAS3, ELAC2, MMRN1, ERBB3, ADAM23, LACTB2, PDZD7, PLEKHH3, SAP30L, FRYL, SOD3,
EPHB3, HOXB1, HABP4, NFYB, SAP18, CD3G, CALHM2, CD81, GRIN1, KLHL11, LCP1, NELL2, COBL, RTCA, SEMA4C, ACSS3, GLYAT, CD48, PSORS1C2, TRAK1, APOL6, PIGG, RPL19, KIF23, CCR4,
RANBP9, RHOA, SOCS2, CTSD, SDS, S100B, TIMM22, CHAD, SLC9A3, KANSL3, ZNF385D, SV2C, TDO2, TREX2, COLEC12, TSPAN32, ITGB7, IFITM1, KITLG, PROSER1, PLCG1, SIGLEC9, VWA7, CSNK2B, TEX28,
OXT, SPANXD, ANO10, KPNA2, IP6K2, SLC25A30, MX1, ZNF771, APLP2, TIMP2, C22orf31, POU3F1, EPB41, CDCA3, ACTL7A, CHRNA9, PPM1H, FGF6, SGK1, NGFR, SLC26A6, ANGPTL7, NCR2, PCDH7, CLDN11,
ROBO1, SRPX, FBXL7, AKR1C2

Decreased expression (248):
TREM1, VEGFA, MOK, ADM, OXSR1, EIPR1, MPO, DPY19L2P2, NT5C2, CRISP3, ERLIN2, LHPP, CIB1, TSPOAP1, CAMKMT, CAPN1, CGREF1, PFN2, LDLRAD4, INTS3, SIGLEC15, CHN2, RRP12, TERF2, VPS33B,
MCFD2, HES1, IAPP, SLC14A1, PNLIP, CLPS, CNKSR1, CPLX2, PLA2G1B, ZNF85, MOBP, NLRP3, FAM204A, PRTN3, CD68, ZNF783, LAMTOR3, IGLL1, NPY, LRRN2, TBL3, VPREB1, MILR1, DET1, RASA2,
RPH3AL, AGFG1, ITPA, MORF4L2, IKBKB, METTL22, ATG10, DCAF13, IPCEF1, CNKSR2, LYRM1, ZNF93, HTR1E, WRAP73, IL4R, AGTR2, ZNF692, DGKB, ABCA11P, THADA, MAP3K7CL, KCNN2, PDS5B, ZNF493, ZC4H2,
MSRB1, DUSP26, ABCB7, ANKRD6, GTPBP1, GGA2, SIRAL2, OLFM4, INPP1, ACTR3B, CPA1, PPAN, SCMH1, GRK3, PADI4, MPST, KIAA0586, SERPINI2, HK2, ERBB4, TSPYL5, LRRC2, PTPRR, CAPG, ACOT11,
ID4, CSPP1, RRAGD, CCDC81, MEFV, QSOX1, PGD, HDDC2, DPEP1, PLOD2, SPAG7, PIN4, AZU1, EHD1, LTF, SLC29A2, DZANK1, NMB, MMACHC, FAM13A, CYLC1, LMF1, THUMPD2, FIG4, LEFTY1,
NSMCE4A, MBNL3, GABRB1, TRIT1, ADAM9, ZNF556, SINHCAF, RAD51B, KAT6B, ENOX2, MYO5C, NACA2, GRWD1, PABPC4, IFT46, RRAGA, STX4, BSPRY, MSL3, S100A12, SDR39U1, HADHB, TAF6, QTGAL, MACROH2A1,
LLGL2, SNU13, THNSL1, GSAP, FHIT, CD177, NUFIP1, MFSD1, SLC4A4, KARS1, SLC2A3, GPR85, GRB14, SRPRB, TLR5, BIK, METTL1, AP3M2, PTGDR2, POFUT2, CDC42EP2, ZNF37BP, KCNK5, MAP6D1, SNAPC1,
MPHOSPH6, KRT12, CCRL2, DHDDS, PANK4, PITX2, LDB3, OR2B6, DOC2A, TRIP4, TSPAN2, PES1, INS, PKM, CPNE1, RBX1, BMP2K, ATP1B4, MRPL20, IPO9, FAAH, NAA50, MOG, DCX, BCL2A1,
PMF1, ACOX3, TIMM8A, ARHGAP22, ADGRG3, ARHGAP26, INTS11, ENC1, KLHL23, SLC9A5, CUL5, COX11, KIN, TRAPPC11, CEP83, ACTN1, HAS1, TMCO1, DENND2D, PPFIBP2, POLR2L, CCND1, PHF21A, GBE1, CTRB2,
POGLUT1, PCID2, ALG13, DLG4, H1-0, SLC25A17, POLR2C, SLC15A2, FPR2, NOC3L, TMEM186, SLC44A1, SIDT1, SELENOW, KDM8, CCL7, RAB20, MYLK, ACVR2B-AS1, RABGAP1L, LGR5, PDSS2, KRT15
